# CPC018 SKB 24H-butein-10.0

Organism: Homo sapiens
Source: Enrichr library LINCS L1000 Chem Pert
Set type: genes differentially expressed after treatment with a drug or compound
Resource: https://clue.io/

Up-regulated or higher (68):
ABCA1, ACTL6B, ADAM22, ADRA1A, ALDOB, ANK2, ARHGEF6, CALY, CCKAR, CD40, CEP290, CRBN, CRTAP, CTSL, CYP1A2, DCSTAMP, DDX60, DMP1, FAH, GBE1, GCAT, GLRA3, GYG2, HCCS, HDC,
HMG20B, HTR5A, IL16, IMPG1, IRF5, ITGA4, KBTBD2, KPNB1, KRT6A, LDB3, LSM14A, MAP2K2, MEIS3P1, MLEC, MTMR7, NBR1, NCR3, NPAS2, NR0B1, NR0B2, NR4A2, PAFAH1B3, PLEKHH3, PODNL1, PPP1R14B,
PTK2B, PTMA, RHOV, RPA1, RPAP1, SIGLEC8, SPICE1, TXNRD1, WASHC4, WDR7, WNT7A, WSB2, XK, XPNPEP2, ZNF329, ZNF362, ZNF365, ZNF821

Down-regulated or lower (47):
ADCY2, AK2, AKAP8L, AKT1, ALAS1, AMDHD2, AP3D1, APRT, ATXN7L1, BCLAF1, CACNG4, CALHM2, CCDC25, CCL18, CDC14B, CDKN2D, CHRNA4, CLN5, COPE, CPNE6, CPS1-IT1, CREB1, DCAF6, DHRS9, DNAJC22,
DNTTIP2, DUSP22, EEF1D, EIF3M, ENPP1, EXTL1, GAD2, GGA1, HEMK1, LYRM9, NFATC4, NTRK2, TSC22D3, ZMYM2, ZNF783, ZNF79, ZNHIT2, ZNHIT6, ZSCAN12, ZSCAN16, ZYX, ZZEF1
